# VDR KO MOUSE GSE2421 CREEDSID GENE 1151

Organism: Mus musculus
Source: Enrichr library TF Perturbations Followed by Expression
Set type: genes differentially expressed after knockdown, knockout, mutation or overexpression of the named gene
Resource: http://www.ncbi.nlm.nih.gov/geo/

Up-regulated or higher (206):
Ywhab, S100a4, Rhoq, Ppp2r5a, Uba52, Rps18, Rps24, Rpl5, Nrp1, Grn, Cd99, Gltp, Slc3a2, Tmsb10, Lpl, S100a11, Rpl24, Rasa3, Bscl2, Rpl27a, Pxn, Rpl35a, Crlf2, Btg1, Snrpc,
Rsrp1, Cd302, Mtpn, Ndufa3, Hck, Micos10, Clptm1l, Rps2, Ndufa13, Lipa, Ifi209, Vdac1, Hsd17b11, Tbca, Hint1, Rps27a, Rnf130, Snx3, Atp6ap2, Dek, Cndp2, Abhd16a, Shisa5, Spi1, Cd47,
Tma7, Ppp2ca, Ndufb8, Clta, Cmip, Sdcbp, Basp1, Macroh2a1, Atp5pf, Sh3glb1, Rragc, Gtpbp2, Eif3f, Efhd2, Snrpe, Stat1, Rpl26, Ybx1, Cox5a, Fgl2, Oaz1, Crip1, Ero1a, Selenop, Ninj1,
B2m, Arl5a, Hnrnpab, Marcks, Rpl35, Rps11, Smpdl3a, Chmp5, Zmynd8, Anapc13, Rhob, Cdk2ap1, Pgd, Pabpn1, Sumo2, Mcl1, C1qbp, Ube2g1, Creg1, Rap1b, Pcbp1, Rpsa, Cox6c, Gng5, Atp6v0c,
Rplp2, Dnajc8, Ndufv3, Slc25a3, Rpl39, Rps4x, Rpl37a, Cox6a1, Itm2c, Rpl38, Rps28, Cyrib, Uqcrb, Gns, Pabpc1, Lamtor3, Spp1, Irf8, Atp1b3, Clec4d, Cbfb, Rpl34, Tgfb1, Rpl23, Rps15a,
Mpeg1, Ptpn18, Mbnl1, Apoe, Malat1, Atp5mk, Atp5pd, Rpl13, Zdhhc14, Timp2, Fabp5, Hspa5, Ppp1cc, Bag1, Lamp1, Tpt1, Cept1, Rps20, Pnp, Larp1, Hacd2, Rps23, Ctss, Myd88, Asah1,
Picalm, Rab1a, Chmp4b, Map2k1, Clic4, Saraf, Cyc1, Cops9, Rps29, Cox7a2, Ndufa1, Tmem243, Tceal9, Tmsb4x, Rpl36, Tm9sf2, Rps17, Cntd1, Prdx1, Ndufb11, Tmed2, Ccl5, Sash1, Znrd2, Ctsc,
Sem1, Lst1, Rps21, Ptp4a2, Rpl14, Chchd2, Ubc, Arpc2, Limd2, Jund, Itm2b, Ap3s1, Pacsin2, Rtn4, Wnk1, Tnfaip2, Adam9, Vim, Cmpk1, Atp5if1, Tyrobp, Tuba1b, Pitpna, Plbd1, Rps26,
Rac1, Nop10, Serp1, Actg1, Rpl41, Psma3

Down-regulated or lower (312):
Aamp Abcc3 Abhd12 Acadvl Aco2 Acod1 Actr2 Adam17 Adam8 Adgre1 Ahsa1 Akr1a1 Aldoa Alox5ap Anxa4 Ap2m1 Ap2s1 Aplp2 Apobec1 Arf1 Arhgdia Arhgdib Arl6ip1 Arpc1b Arpc3
Arrb2 Atp5f1b Atp5mc1 Atp5mc2 Atp6v0b Atp6v0d1 Atp6v1c1 Atp6v1f Atp6v1g1 Aurkaip1 Bax Blvra Blvrb Brox Bsg Bst2 C1qa C1qb C1qc C3ar1 C5ar1 Capg Capns1 Capzb Cct7
Cd14 Cd300a Cd52 Cd68 Cd72 Cd74 Cd9 Cerk Cfp Chchd2l2 Ckb Clec7a Clic1 Coa3 Cope Coro1b Cox7a2l Csde1 Csf3r Csnk2b Cst3 Ctsa Ctsb Ctsd Ctsh
Ctsz Cxcl16 Cxcl9 Cyb5r1 Cyba Cybb Dazap2 Ddit3 Ddx3x Dhrs3 Dync1h1 Ebp Ech1 Echs1 Eef1a1 Eef1g Eef2 Eif3d Eif3h Eif3k Eif4a1 Eif4a3 Emp3 Erp29 Esd
Esyt1 Etfb Evi2a Evl Fam20c Fau Fcer1g Fcgr4 Fis1 Fkbp2 Fth1 Fxyd5 Gabarap Gabarapl1 Gabarapl2 Gapdh Gas6 Gbp2 Gdf3 Get3 Glmp Glrx Gm2a Got1 Gpnmb
Gpx4 Gusb H2bc13 H3f3a Hacd4 Hexa Higd2a Hmgcl Hmox1 Hnrnpf Hpgds Hsp90ab1 Hvcn1 Ifi30 Ifitm2 Ifitm3 Ifngr1 Il18bp Il5 Ilk Itgb2 Lair1 Lamtor4 Laptm4a Ldha
Lgals1 Lgals3 Lgals3bp Lgmn LILRB1 Lilrb4a Litaf Lpxn Lrp1 Ly86 Ly9 M6pr Man2b1 Mcfd2 Mesd Mfge8 Mpc1 Ms4a7 Msn Msrb1 Psap Myl6 Myo1f Myof Naca
Naga Ncf2 Ncf4 Nckap1l Ndufa8 Ndufa9 Ndufs3 Ndufs7 Neat1 Niban2 Nme2 Npc1 Npc2 Ogdh P2rx4 P4hb Pacs2 Park7 Pcna Pcyox1 Pigq Pkm Pld3 Pld4 Plin2
Pltp Plxnd1 Pold4 Pomp Ppia Ppib Ppp1ca Ppt1 Prcp Prdx5 Prkar1a Prkcd Psmb10 Psmb5 Psmb6 Psmb7 Psmb9 Psmc3 Psmd2 Psmd8 Psme1 Ptma Ptpn6 Pmp22 Rab7
Rabac1 Rac2 Rack1 Renbp Rgs10 Rnh1 Rpl10 Rpl10a Rpl11 Rpl12 Rpl18 Rpl19 Rpl21 Rpl3 Rpl4 Rpl6 Rpl8 Rplp0 Rplp1 Rps14 Rps15 Rps3 Rps5 Rps7 Rps9
S100a1 Samhd1 Sat1 Sbds Scpep1 Sdf4 Sdhb Selenof Selplg Skap2 Slamf8 Slamf9 Slc11a1 Slc15a3 Slc25a5 Slc29a1 Slc35b1 Slc37a2 Slc48a1 Lat2 Snrpb Snrpd2 Xdh Spcs2 Sqstm1
Sri Srsf5 Stab1 Sting1 Stx4a Taldo1 Tapbp Tbxas1 Tcn2 Tecr Timm13 Timm23 Tmbim4 Tmbim6 Tmem106a Tmem140 Tmem14c Tmem176b Tmem205 Tmem37 Tmem50b Tnfsf13 Tpi1 Trem2 Trpv2
Tspan4 Uba1 Ucp2 Ugt1a10 Use1 Vamp8 Vcp Vdac2 Vps26a Vps28 Wdr1 Zbp1

Study: GSE2421
